Set: BRD-U64521890_XMD16-144_PC3_24_h_3.33_um
Species: Homo sapiens
Database: Harmonizome dataset LINCS L1000 CMAP Signatures of Differentially Expressed Genes for Small Molecules
Set type: small molecule perturbation
Association: gene-small molecule associations by differential expression of gene following small molecule perturbation
Measurement: gene expression by L1000 assay

Increased expression (54):
1060P11.3, ABAT, BEX1, CCL2, CDC42EP3, CDKN1A, CEMIP, CHGB, DACH1, DNAJC6, EFHD1, GRIA2, GSTM3, H1-2, H2AC6, H2BC12, H2BC12L, H2BC21, H2BC5, H2BC7, H2BC8, IFI27, IFI6, IGFBP5, LMO3,
LPIN1, MCL1, MMP1, MMP7, NEFL, NR4A2, NRGN, OLFM1, PCDH9, PCP4, PF4, PPBP, PRKACB, RCBTB2, RGS4, SCG5, SCRG1, SELENOP, SERPINA3, STMN2, SV2B, SYT1, THBS1, TLR4, TP53I3,
TPD52L1, UCHL1, VNN1, VSNL1

Decreased expression (38):
ACTG2 ACTN1 ALDH1A3 ANXA3 ASPN C3 CA12 CAB39 CCND2 CD44 COL4A2 COL6A2 CYCS CYP4B1 DCT F2RL1 GALNT12 GUSBP3 HPGD IGF2BP3 IL7R JADE2 KRT8 MBP MLANA
MPO NID2 PITX1 PLN PMEL PROM1 RUNX3 S100A4 SCGB2A1 SORL1 TCFL5 TRIP6 TYRP1
